Organism: Homo sapiens
Source: Enrichr library Table Mining of CRISPR Studies
Set type: hits from tables of published CRISPR screens

Genes (16):
CCNDE2 PIK3CB GALNT4 SERPINB2 LASP1 STAT3 MTA1 VEGFA TERF1 WT1 EPHA4 SMAD7 TP53 CD274 SETBP1 CCND1E1

Gene set: Micrornas breast regulation involved cancer, PMC6801796 (Table1)
Study: PMC6801796
